# Mir-15 16 Restrain Accumulation GSE111568 1

Organism: Mus musculus
Source: Enrichr library RNAseq Automatic GEO Signatures Mouse
Set type: genes differentially expressed between conditions of a GEO RNA-seq study

Up-regulated or higher (250):
Dapl1 Dstn Btc Gm13680 She Tgtp1 Sirt5 Tm7sf2 Gm6285 Rpl36-ps12 Smim14 H2ac25 Gm10288 Ppp3ca Cd2 Prnp Ifit3b Pyurf Ighg2b Akr1c13 Rcn1 1810024B03Rik Xlr Ccdc28b Eno3
RP23-41B18.5 Cnpy4 Dynlrb1 Cd5 G430095P16Rik Mrpl41 Nr4a1 Rnf170 Samd3 Ndufv2 Gm37009 Htatsf1 Pdzk1ip1 E2f5 2900026A02Rik Gpr176 Gsto1 Sdcbp2 Ccr8 Adh1 P2rx7 Rpl36a-ps2 Il4i1 Otub1 Abtb3
Nutf2 Rragd Reep3 Gm12696 Borcs8 Oxct1 Flad1 Akr1b1 Gzma Fsd2 Hmgn5 Gng10 Pdha1 Gm2810 Bank1 1110059E24Rik Acaa2 Fyb1 Tmem273 Mif-ps Emc2 Aatf Nr4a3 Abi3 Bak1
Dcaf13 Dnah7b Pgm3 Bora Rps6-ps4 Ttc27 Mlf1 Ptpn6 Eci1 Ifit2 RP23-413O13.1 Rpl36a-ps3 Cfdp1 Pdcd4 Ogfr Selenok-ps8 Nckap5l Neu3 Izumo1r Tgm2 Gm4631 Rbks Chrnb2 Enox2 Glrx2
Ecm1 Ca2 Hmgn3 Lhpp Mvp Hs3st3b1 Marcksl1 Micu2 Lactb Ptgir Lypd6b BC021614 Gsap Rgs10 BC002163 Rpl35rt Ccdc191 Amz2 Ralgps2 Kyat1 Ifit3 P2ry1 Mcl1 Tram2 Acot9
Decr1 Ms4a6c Col1a1 Ctss Dnah7a Rps6-ps1 Psen2 Nrgn Itm2c Chn2 Dcakd Dlgap4 Ckb Hsd17b10 Tmie Ifi47 Stx18 Igfbp7 Zfp784 Anp32a Ift38 Fcrla Gm4841 Btg3 Uba52rt
Bcl2a1d 1110032F04Rik Stk39 Gm11110 Ndufa11b Ctsw Mtres1 Cpe Fam241a Syt11 Rgs1 Ube2f Drosha Arhgap29 Synpo Ccdc28a Cytip Dlg4 Cd38 Gzmk Rps15a-ps5 Gm10163 Lyrm4 Lta Ift57
Sp140 Rnf122 Akr1c18 Coq3 Gpr83 Lef1 C1qtnf12 Tmem38b Gm21596 Sat1 Acvr1c Atcay Spin2c Socs2 Btg1 Ifit1 Akr1c12 Il2rg Abi3bp Pacsin1 Tnfrsf4 Ppic Gpr18 App Palld
Klk8 Pip4k2a B4galt4 Zscan2 Cd79a Rab39b Tmsb10b Habp4 Fasl Upf3b Gm10145 Cd6 Cd96 Irf8 Scfd1 Gm4374 Begain Rps2-ps13 Rps10-ps2 Tspan31 Eaf2 Ccl3 Otx1 Trex1 Gucy1b1
Nabp2 Pnpo Gm9531 Igflr1 Bcl2a1b Galnt9 Gngt2 Mndal Gucy1a1 Smarce1 Dlg3 Tgtp2 Stim2 Egr1 Gm13226 RP24-560O24.2 Suclg1 Gm9385 Susd3 Map2 Rasgef1a Pfkm Neu1 Gm12254 Lad1

Down-regulated or lower (250):
Abcb10 Abtb2 Acsl6 Adrb2 Ahnak2 Ak1 Ano3 Anxa2 Ap2a1 Aqp11 Art4 Atp1a3 Atxn7l3 Atxn7l3b Baiap3 Bcr Bloc1s6 Bmpr1a Btg2 Cacna1b Cacna1c Cacna1i Cacna2d2 Cacul1 Camsap1
Card10 Carm1 Caskin2 Ccnd2 Ccnd3 Ccne1 Cd109 Cd200r1 Cdc25a Cdc37l1 Cdc42bpg Cdc6 Cdca4 Cdk17 Cdr2l Celf5 Celsr2 Cep170b Chek1 Clcn5 Clec2i Cox11 Cox6b2 Cpne1 Cpne7
Crebl2 Cxcr4 Daam2 Dapk1 Ddr1 Dennd2b Dennd2c Desi1 Dglucy Dnaaf5 Dph6 Dpp4 Dpp9 Dpysl5 Dvl1 E2f3 Ehhadh Entpd4 Epcam Epha2 Erlin2 Evpl Fam91a1 Fbxo21 Fbxw7
Fkrp Fos Gbp11 Gdpgp1 Gga2 Gm26566 Gm33707 Gm8116 Gprasp2 Gpsm1 Grb7 Grhl3 Gtf3c2 Gtse1 H2-Ob Hpse Hsd17b7 Hus1 Icmt Il10ra Inka2 Insr Irf6 Itga7 Kcnh2
Kdm8 Klhl22 Lats1 Lcn4 Ldlr Lipo3 Llgl2 Lpar2 Lpin1 Lpin3 Lrrc28 Maged1 Map3k20 Map3k9 Matn1 Mcam Megf8 Mgat4a Mknk1 Mnt Mprip Mst1 Muc13 Myo6 Nbea
Ndor1 Ndrg1 Nedd4l Nek2 Nfe2l1 Niban2 Nkiras2 Tec Nrbp2 Nt5dc2 Nup210 Nynrin Ogdhl Orc1 Osbpl3 Pabir1 Pcsk1 Pdcd6ip Pde2a Pear1 Per1 Perp Phf19 Phlda3 Pid1
Pidd1 Piezo1 Pim1 Pim3 Pip4p1 Pknox1 Pla2g15 Plekhg3 Plk2 Plxna1 Plxnb2 Pofut1 Polr3a Polr3f Ppme1 Ppp1r26 Ppp2r1b Pprc1 Prag1 Prdm4 Prkar2a Prr11 Psrc1 Qrfp Rab11fip1
Rap1gap2 Reck Rgs12 Rhbdf2 Rnf141 Rnf144a Robo3 Scn1b Sec14l1 Septin8 Serinc3 Sfmbt1 Sh3bgrl2 Sh3tc1 Shisa2 Sipa1l2 Slc20a2 Slc38a12 Slc4a11 Slc6a8 Smad3 Smim24 Smpd1 Smurf2 Spock2
Spryd3 Srpra Stk35 Stk38l Stxbp3 Sulf2 Syde1 Syde2 Syne3 Sypl1 Tada2b Tango6 Tbl2 Tfap4 Tgm1 Tmem108 Tmem129 Tmem184b Tmem43 Tnfrsf10b Tnfrsf26 Tnfsf4 Tnfsf9 Tob2 Tom1l1
Tpcn1 Tpt1-ps3 Trim35 Trim7 Ttll5 Tut1 Ubtd1 Uhmk1 Unkl Usp11 Vat1 Vps33b Vsir Wbp11 Wee1 Wfs1 Ybx2 Zbed3 Zbtb42 Zcchc3 Zfp367 Zfp449 Zfp750 Zfta Zswim3

Study: GSE111568
